Organism: Mus musculus
Source: Enrichr library HDSigDB Mouse 2021
Set type: gene signatures collected for Huntington's disease research
Resource: https://www.hdinhd.org/

Genes (430):
Npc2, Nfkbiz, Prelid1, Armcx2, Yipf1, Chsy1, Gpr176, Ywhaz, Svep1, Cd63, Tuba1b, Nes, Srd5a3, Gpx1, Uap1l1, Ifitm2, Bin1, Mcam, Mmp3, Gnl3, Tnc, Lxn, Cyp7b1, Clu, Mfap5,
Pld4, Cfdp1, Ly9, Sh3bp2, Cdca4, Apobr, P2ry6, Nectin3, Junb, Mad2l1, Spic, Zfand2a, Sdcbp, Pxylp1, Timp1, Snx10, Tnfrsf11b, Igf1, Rab7b, Adgre1, Hvcn1, Gclm, Tcirg1, Fgl2, Zyx,
Sparc, Cd84, Apoe, Vsig4, Arhgap30, Irf5, Adam8, Pla1a, Arpc4, Abhd17c, Eif4ebp1, Nmral1, Rpl38, Arl6ip1, Lpar1, Sh3bgrl3, Hsd17b12, Cd52, Kcnab2, Fbln2, Tmem87a, Evi2a, Igf2bp2, Ccl2, Vim,
Ccr5, Cytip, Vat1, Lsp1, Cstb, Dnmt3l, Ccl4, Enpp1, Asns, Nme1, Nppb, Ctss, Poglut1, Cct3, Hexb, Glipr2, Lhfpl2, Mllt11, Egr1, Casp4, Cd53, Nrm, Folr2, Tfrc, Angptl2,
Fen1, E2f1, Alg5, Bmp1, Nol12, Septin9, Eif4a1, Tspo, Actb, Mob3a, Panx1, Hnrnpab, Ctsb, Sirpa, Cdc20, Nhp2, H2ac4, Frzb, Efemp2, Slc40a1, Tbcd, Ptx3, Glrx, Slc48a1, Kif22,
Gpx7, Snai1, Ednrb, Sh3bgrl, Spcs3, Cdr2, Dpysl3, Slc11a1, Slc61a1, Prrc1, Olfml3, Myo1f, Pclaf, Arpc1b, Ccl3, Tubb6, Spp1, Sulf1, Rrm1, S100a11, Usp18, Mfsd1, Gnb1, Shisa5, Nubp1,
Ptgis, Birc5, Nrros, Ifi30, Trem2, Fkbp11, Colgalt1, Aldh1a2, Nckap1l, Litaf, Txndc5, Srm, Aspscr1, Dbnl, Pfkp, Tuba1a, Pbk, Psmd13, C1qc, Plscr1, Lox, Dok3, Cdk1, Plekho2, Sec13,
Ptbp1, Rap1b, Man2b1, Cers2, Klhl6, Psmb3, Actr3, Cxcl3, Psmc4, Lgals3, Sprr1a, Emp3, Alox5ap, Socs2, Lmna, Col16a1, Calm2, Slc7a5, Fermt3, Tlr7, Fam111a, Gask1b, Tyrobp, Nudt18, Nusap1,
F2r, Mmp2, Cdca3, Medag, Gpnmb, Mrc1, Sla, Osmr, Prpf38a, Psat1, Msn, Thy1, Stab1, Ctsk, Vasn, Pf4, Acsl5, Cyba, Aldh3b1, Fxyd5, Rgs16, Ccl7, Hk3, Prdx4, Ak2,
Lcn2, Thg1l, Slc35b1, Eno1b, Tubb2b, Gmfg, Skap2, Itga5, Sash3, Tmem97, Uck2, Rab15, Ppic, Pa2g4, Tmem176b, Fstl1, Srpx2, Laptm5, Unc93b1, Tbxas1, Emp1, Csf1, Rab5c, Tmem51, Actn1,
Dab2, Tlr2, Meox1, Bcat1, Smarcb1, Retreg2, Gmpr2, Snx7, Rcn3, Dpp7, Tgfbr1, H2az1, Pla2g15, Timmdc1, Adamts2, Ostc, Atp6v1h, Col1a2, Lgals9, Tmsb10, Eif6, Cdk2, Hdac1, Arpc5, Psmd8,
Cox6a1, P2ry13, Ebpl, Anxa3, Pros1, Atp6v1a, Col5a1, Ctsc, Cdt1, Coro1a, Ext1, Tgfbr2, Rhoc, Selplg, Cxcl16, Arrdc4, S100a4, Nnmt, Esyt1, Heatr1, Top2a, Slamf9, Fkbp10, Pip4k2a, Clec7a,
Soat1, Cfp, Hmox1, Anxa2, S100a6, Mmp12, Arhgdib, C1qb, Col3a1, Atp8b1, Cd68, Asah1, Siglecl2, Cdc42, Pfn1, Tpm3, Aif1, Fcgr2b, Slc15a3, Il11, Lat2, Pcolce, Ccl8, Gdf15, Prc1,
Inhba, Loxl2, Col4a2, Tpm4, Grn, Arl11, Rab8b, Fhl1, Ccn4, Rab32, Wls, Eef1e1, Psmd14, Anln, Acer3, Fscn1, Abcc3, Kdelr3, Cd300ld4, Arf6, Sec61b, Icam1, Plac8, Nuak2, Col6a1,
Snrpd1, Sra1, Rps6ka1, Rpl13a, Rpn2, Vmp1, Rtn4, Ccn5, Pamr1, Lcp1, Cotl1, Ly86, Renbp, Ptpn6, Lgmn, Synpo2l, Blvrb, Rgs10, Casp1, Rrbp1, Mmp14, Ppp2r5c, Stat3, Cd44, C1qa,
Ch25h, Pde1a, Gusb, Sphk1, Tyms, Mvp, Tmem39a, Sdc3, Dynll1, Casp8, Ccnb1, Lpxn, H2ac12, Slc35b4, Atp6ap2, Bicc1, Nudt5, Gadd45g, Lgals3bp, Mcm5, Loxl1, Capg, Fos, Atf4, Erh,
Mpp1, Igfbp7, Nans, Coro1c, Maged2, Flna, Bgn, Cdca7, Ctsz, Vcam1, Uhrf1, Tipin, Hfe, Mogs, Slc2a1, Vav1, Sh3pxd2b, Socs3, Ms4a7, Elovl1, Ncf4, Clec4d, Lrp12, Myd88, F13a1,
Slc1a3, Psma5, Serp1, Prkcb, Plod3

Set: Up-regulated Genes In The Heart Of Dox Treated FRDAkd Vs WT Mice At 16 Wk GSE98790
Study: GSE98790
